Organism: Homo sapiens
Source: Harmonizome dataset LINCS L1000 CMAP Signatures of Differentially Expressed Genes for Small Molecules
Set type: small molecule perturbation
Association: gene-small molecule associations by differential expression of gene following small molecule perturbation
Measurement: gene expression by L1000 assay

Increased expression (46):
LAMP1, IGHM, NELL2, IGL, COL2A1, ERP29, SERTAD2, CDKN2A, ALDH1A2, HADHA, MMP14, CDKN1C, DUSP22, CEACAM6, KDM6A, IGHD, PRSS3, MAOA, SPINT2, CD200, COL6A2, CHAC1, NCAM1, IGLV2-23, RAMP1,
PRUNE2, ELANE, TMPRSS11E, CD74, S100P, ANXA6, CALR, SMC1A, CHI3L2, MEF2C, SERPINB3, TCF4, CTSZ, BSG, TSPAN7, FABP5, 1060P11.3, KLF6, SPRR3, AKR1B10, MALL

Decreased expression (138):
- CENPU (centromere protein U)
- GPRC5B (G protein-coupled receptor class C group 5 member B)
- TFPI2 (tissue factor pathway inhibitor 2)
- CDKN1B (cyclin dependent kinase inhibitor 1B)
- PRPF4 (pre-mRNA splicing tri-snRNP complex factor PRPF4)
- CXCL10 (C-X-C motif chemokine ligand 10)
- LYPLA1 (lysophospholipase 1)
- EIF1AY (eukaryotic translation initiation factor 1A Y-linked)
- TBC1D9 (TBC1 domain family member 9)
- FZD6 (frizzled class receptor 6)
- DST (dystonin)
- HOXD1 (homeobox D1)
- PKP2 (plakophilin 2)
- MT1X (metallothionein 1X)
- SNAPC1 (small nuclear RNA activating complex polypeptide 1)
- GGH (gamma-glutamyl hydrolase)
- TCEAL9 (transcription elongation factor A like 9)
- RALA (RAS like proto-oncogene A)
- AOX1 (aldehyde oxidase 1)
- EIF5A (eukaryotic translation initiation factor 5A)
- EOGT (EGF domain specific O-linked N-acetylglucosamine transferase)
- SGK1 (serum/glucocorticoid regulated kinase 1)
- L1CAM (L1 cell adhesion molecule)
- AZGP1 (alpha-2-glycoprotein 1, zinc-binding)
- TM4SF1 (transmembrane 4 L six family member 1)
- FOSL2 (FOS like 2, AP-1 transcription factor subunit)
- C3 (complement C3)
- KLK2 (kallikrein related peptidase 2)
- CFTR (CF transmembrane conductance regulator)
- TNS3 (tensin 3)
- ATP6V1G1 (ATPase H+ transporting V1 subunit G1)
- THAP10 (THAP domain containing 10)
- SCGB2A1 (secretoglobin family 2A member 1)
- PAPSS2 (3'-phosphoadenosine 5'-phosphosulfate synthase 2)
- AMIGO2 (adhesion molecule with Ig like domain 2)
- SMC2 (structural maintenance of chromosomes 2)
- TFPI (tissue factor pathway inhibitor)
- EBNA1BP2 (EBNA1 binding protein 2)
- ARHGAP29 (Rho GTPase activating protein 29)
- CHEK1 (checkpoint kinase 1)
- CEP57 (centrosomal protein 57)
- KCTD3 (potassium channel tetramerization domain containing 3)
- PSMG1 (proteasome assembly chaperone 1)
- ALDH1A3 (aldehyde dehydrogenase 1 family member A3)
- USP22 (ubiquitin specific peptidase 22)
- CP (ceruloplasmin)
- LEPROT (leptin receptor overlapping transcript)
- CAPZA2 (capping actin protein of muscle Z-line subunit alpha 2)
- USP1 (ubiquitin specific peptidase 1)
- NFIB (nuclear factor I B)
- IGFBP7 (insulin like growth factor binding protein 7)
- CRYZ (crystallin zeta)
- FABP4 (fatty acid binding protein 4)
- BASP1 (brain abundant membrane attached signal protein 1)
- PTGER4 (prostaglandin E receptor 4)
- TOP2A (DNA topoisomerase II alpha)
- DYNLT3 (dynein light chain Tctex-type 3)
- APOC1 (apolipoprotein C1)
- SEMA3C (semaphorin 3C)
- PHF20 (PHD finger protein 20)
- MT1H (metallothionein 1H)
- AGTR1 (angiotensin II receptor type 1)
- OXCT1 (3-oxoacid CoA-transferase 1)
- DDX3Y (DEAD-box helicase 3 Y-linked)
- NRIP1 (nuclear receptor interacting protein 1)
- PPA1 (inorganic pyrophosphatase 1)
- GALNT6 (polypeptide N-acetylgalactosaminyltransferase 6)
- CETN3 (centrin 3)
- MET (MET proto-oncogene, receptor tyrosine kinase)
- DKK1 (dickkopf Wnt signaling pathway inhibitor 1)
- VTCN1 (V-set domain containing T cell activation inhibitor 1)
- SLC39A8 (solute carrier family 39 member 8)
- ATF1 (activating transcription factor 1)
- MT1F (metallothionein 1F)
- DNAJC12 (DnaJ heat shock protein family (Hsp40) member C12)
- NMU (neuromedin U)
- TACSTD2 (tumor associated calcium signal transducer 2)
- DLD (dihydrolipoamide dehydrogenase)
- HNMT (histamine N-methyltransferase)
- DCN (decorin)
- AREG (amphiregulin)
- KDM5D (lysine demethylase 5D)
- PDE4B (phosphodiesterase 4B)
- CRIM1 (cysteine rich transmembrane BMP regulator 1)
- BNIP3 (BCL2 interacting protein 3)
- GNG11 (G protein subunit gamma 11)
- PBK (PDZ binding kinase)
- ITGAV (integrin subunit alpha V)
- KLK3 (kallikrein related peptidase 3)
- PDGFRA (platelet derived growth factor receptor alpha)
- COL11A1 (collagen type XI alpha 1 chain)
- DNAJA3 (DnaJ heat shock protein family (Hsp40) member A3)
- MPZL1 (myelin protein zero like 1)
- MT1HL1 (metallothionein 1H like 1)
- MT2A (metallothionein 2A)
- CCL19 (C-C motif chemokine ligand 19)
- PIK3R1 (phosphoinositide-3-kinase regulatory subunit 1)
- CXCL9 (C-X-C motif chemokine ligand 9)
- TFAP2B (transcription factor AP-2 beta)
- GMNN (geminin DNA replication inhibitor)
- USP9Y (ubiquitin specific peptidase 9 Y-linked)
- HBB (hemoglobin subunit beta)
- KRT8 (keratin 8)
- ETS2 (ETS proto-oncogene 2, transcription factor)
- S100A13 (S100 calcium binding protein A13)
- NANS (N-acetylneuraminate synthase)
- PEG10 (paternally expressed 10)
- ATP2B1 (ATPase plasma membrane Ca2+ transporting 1)
- LUM (lumican)
- CRYBG1 (crystallin beta-gamma domain containing 1)
- CEMIP2 (cell migration inducing hyaluronidase 2)
- SCNN1A (sodium channel epithelial 1 subunit alpha)
- NIPSNAP2 (nipsnap homolog 2)
- TOX3 (TOX high mobility group box family member 3)
- MOAP1 (modulator of apoptosis 1)
- ADAM9 (ADAM metallopeptidase domain 9)
- NPY1R (neuropeptide Y receptor Y1)
- MYBL1 (MYB proto-oncogene like 1)
- PRKCI (protein kinase C iota)
- IFI16 (interferon gamma inducible protein 16)
- ADI1 (acireductone dioxygenase 1)
- MAD2L1 (mitotic arrest deficient 2 like 1)
- TFAP2C (transcription factor AP-2 gamma)
- SGCE (sarcoglycan epsilon)
- ALCAM (activated leukocyte cell adhesion molecule)
- TBX3 (T-box transcription factor 3)
- ADAMDEC1 (ADAM like decysin 1)
- CAMK2N1 (calcium/calmodulin dependent protein kinase II inhibitor 1)
- GOLT1B (golgi transport 1B)
- KRT14 (keratin 14)
- ACP3 (acid phosphatase 3)
- SLC25A4 (solute carrier family 25 member 4)
- DAB2 (DAB adaptor protein 2)
- SLC16A6 (solute carrier family 16 member 6)
- IFNGR1 (interferon gamma receptor 1)
- CXCL12 (C-X-C motif chemokine ligand 12)
- KANK1 (KN motif and ankyrin repeat domains 1)
- HAT1 (histone acetyltransferase 1)

Gene set: BRD-K00366212_2-(2H-benzo[b][1,4]oxazin-4(3H)-yl)-N-benzyl-8-methoxyquinazolin-4-amine KUC106573N_A375_24.0_h_10.0_um
